Organism: Homo sapiens
Source: Harmonizome dataset Tahoe Therapeutics Tahoe 100M Perturbation Atlas
Set type: drug perturbation
Association: gene-drug perturbation associations by differential expression of gene following drug perturbation
Measurement: gene expression by RNA-seq

Increased expression (100):
- POTEF (POTE ankyrin domain family member F)
- SAMD4A (sterile alpha motif domain containing 4A)
- IGFBP3 (insulin like growth factor binding protein 3)
- PABPC1 (poly(A) binding protein cytoplasmic 1)
- ITGA2 (integrin subunit alpha 2)
- ZSWIM6 (zinc finger SWIM-type containing 6)
- BRD2 (bromodomain containing 2)
- HSP90AA1 (heat shock protein 90 alpha family class A member 1)
- EXT1 (exostosin glycosyltransferase 1)
- DTNA (dystrobrevin alpha)
- APLP2 (amyloid beta precursor like protein 2)
- MYH9 (myosin heavy chain 9)
- TPM3 (tropomyosin 3)
- ZFP36L1 (ZFP36 like 1 zinc finger CCCH-type)
- VEGFA (vascular endothelial growth factor A)
- EEF2 (eukaryotic translation elongation factor 2)
- MCL1 (MCL1 apoptosis regulator, BCL2 family member)
- HSPA8 (heat shock protein family A (Hsp70) member 8)
- EEF1A1 (eukaryotic translation elongation factor 1 alpha 1)
- GOLGB1 (golgin B1)
- MSN (moesin)
- TIMP2 (TIMP metallopeptidase inhibitor 2)
- HSP90AB1 (heat shock protein 90 alpha family class B member 1)
- PPP1R15A (protein phosphatase 1 regulatory subunit 15A)
- RPL3 (ribosomal protein L3)
- EGR1 (early growth response 1)
- RPS2 (ribosomal protein S2)
- BLZF1 (basic leucine zipper nuclear factor 1)
- POLR2A (RNA polymerase II subunit A)
- VMP1 (vacuole membrane protein 1)
- DSPP (dentin sialophosphoprotein)
- ABTB2 (ankyrin repeat and BTB domain containing 2)
- RCOR1 (REST corepressor 1)
- PGBD5 (piggyBac transposable element derived 5)
- ARIH1 (ariadne RBR E3 ubiquitin protein ligase 1)
- HDAC9 (histone deacetylase 9)
- SPSB1 (splA/ryanodine receptor domain and SOCS box containing 1)
- HNRNPC (heterogeneous nuclear ribonucleoprotein C)
- INTS6 (integrator complex subunit 6)
- PRKCA (protein kinase C alpha)
- RAD51B (RAD51 paralog B)
- OCLN (occludin)
- PPARD (peroxisome proliferator activated receptor delta)
- MACC1 (MET transcriptional regulator MACC1)
- MYO1E (myosin IE)
- GLS2 (glutaminase 2)
- RAI14 (retinoic acid induced 14)
- USP53 (ubiquitin specific peptidase 53)
- GBE1 (1,4-alpha-glucan branching enzyme 1)
- PHACTR4 (phosphatase and actin regulator 4)
- RAB7A (RAB7A, member RAS oncogene family)
- KHDRBS3 (KH RNA binding domain containing, signal transduction associated 3)
- NUFIP2 (nuclear FMR1 interacting protein 2)
- ABL2 (ABL proto-oncogene 2, non-receptor tyrosine kinase)
- SPTAN1 (spectrin alpha, non-erythrocytic 1)
- OAS3 (2'-5'-oligoadenylate synthetase 3)
- ARHGAP20 (Rho GTPase activating protein 20)
- C6orf62 (chromosome 6 open reading frame 62)
- FOS (Fos proto-oncogene, AP-1 transcription factor subunit)
- ITPR3 (inositol 1,4,5-trisphosphate receptor type 3)
- RIGI (RNA sensor RIG-I)
- PALLD (palladin, cytoskeletal associated protein)
- FTH1 (ferritin heavy chain 1)
- NPM1 (nucleophosmin 1)
- SLC9A1 (solute carrier family 9 member A1)
- VGLL3 (vestigial like family member 3)
- AKAP13 (A-kinase anchoring protein 13)
- SKIL (SKI like proto-oncogene)
- TAPBP (TAP binding protein)
- HUWE1 (HECT, UBA and WWE domain containing E3 ubiquitin protein ligase 1)
- BAZ1A (bromodomain adjacent to zinc finger domain 1A)
- KDM2A (lysine demethylase 2A)
- ABHD3 (abhydrolase domain containing 3, phospholipase)
- GLRX (glutaredoxin)
- ATF3 (activating transcription factor 3)
- PCBP2 (poly(rC) binding protein 2)
- DNAJC5 (DnaJ heat shock protein family (Hsp40) member C5)
- FNIP1 (folliculin interacting protein 1)
- JUP (junction plakoglobin)
- CNNM4 (cyclin and CBS domain divalent metal cation transport mediator 4)
- SERINC5 (serine incorporator 5)
- SHISA5 (shisa family member 5)
- PTK2B (protein tyrosine kinase 2 beta)
- ATP2B4 (ATPase plasma membrane Ca2+ transporting 4)
- ATP6V1C1 (ATPase H+ transporting V1 subunit C1)
- FHIT (fragile histidine triad diadenosine triphosphatase)
- MX1 (MX dynamin like GTPase 1)
- ACAP2 (ArfGAP with coiled-coil, ankyrin repeat and PH domains 2)
- RABGEF1 (RAB guanine nucleotide exchange factor 1)
- RAPGEF2 (Rap guanine nucleotide exchange factor 2)
- KDM4B (lysine demethylase 4B)
- RPS12 (ribosomal protein S12)
- TUFT1 (tuftelin 1)
- ATP2A2 (ATPase sarcoplasmic/endoplasmic reticulum Ca2+ transporting 2)
- NOTCH2 (notch receptor 2)
- SAMD12 (sterile alpha motif domain containing 12)
- TMF1 (TATA element modulatory factor 1)
- ARF4 (ARF GTPase 4)
- DDX60L (DExD/H-box 60 like)
- PPP1R13B (protein phosphatase 1 regulatory subunit 13B)

Decreased expression (100):
- TMSB10 (thymosin beta 10)
- PTMA (prothymosin alpha)
- HSPA5 (heat shock protein family A (Hsp70) member 5)
- GAPDH (glyceraldehyde-3-phosphate dehydrogenase)
- FN1 (fibronectin 1)
- S100A6 (S100 calcium binding protein A6)
- ERO1A (endoplasmic reticulum oxidoreductase 1 alpha)
- LMO7 (LIM domain 7)
- ASPH (aspartate beta-hydroxylase)
- NAMPT (nicotinamide phosphoribosyltransferase)
- TPT1 (tumor protein, translationally-controlled 1)
- NPEPPS (aminopeptidase puromycin sensitive)
- TOP1 (DNA topoisomerase I)
- PGK1 (phosphoglycerate kinase 1)
- TM4SF1 (transmembrane 4 L six family member 1)
- ALCAM (activated leukocyte cell adhesion molecule)
- MARCHF6 (membrane associated ring-CH-type finger 6)
- TMSB4X (thymosin beta 4 X-linked)
- CD2AP (CD2 associated protein)
- RAD21 (RAD21 cohesin complex component)
- UBC (ubiquitin C)
- YWHAZ (tyrosine 3-monooxygenase/tryptophan 5-monooxygenase activation protein zeta)
- FTL (ferritin light chain)
- RPL35A (ribosomal protein L35a)
- S100A10 (S100 calcium binding protein A10)
- ZFAND3 (zinc finger AN1-type containing 3)
- RPL34 (ribosomal protein L34)
- KDM3A (lysine demethylase 3A)
- RNF145 (ring finger protein 145)
- GARS1 (glycyl-tRNA synthetase 1)
- RBPJ (recombination signal binding protein for immunoglobulin kappa J region)
- HSP90B1 (heat shock protein 90 beta family member 1)
- MAP4K5 (mitogen-activated protein kinase kinase kinase kinase 5)
- SMURF2 (SMAD specific E3 ubiquitin protein ligase 2)
- FNDC3B (fibronectin type III domain containing 3B)
- ACTG1 (actin gamma 1)
- TFG (trafficking from ER to golgi regulator)
- TSC22D2 (TSC22 domain family member 2)
- SLC38A1 (solute carrier family 38 member 1)
- HIF1A (hypoxia inducible factor 1 subunit alpha)
- SCD (stearoyl-CoA desaturase)
- KMT2E (lysine methyltransferase 2E (inactive))
- TRIO (trio Rho guanine nucleotide exchange factor)
- PJA2 (praja ring finger ubiquitin ligase 2)
- RPLP1 (ribosomal protein lateral stalk subunit P1)
- ADAM9 (ADAM metallopeptidase domain 9)
- DCBLD2 (discoidin, CUB and LCCL domain containing 2)
- ISG15 (ISG15 ubiquitin like modifier)
- LMAN1 (lectin, mannose binding 1)
- STRN3 (striatin 3)
- ARHGAP29 (Rho GTPase activating protein 29)
- HMGB2 (high mobility group box 2)
- TOP2A (DNA topoisomerase II alpha)
- ARF1 (ARF GTPase 1)
- GNAS (GNAS complex locus)
- PLAU (plasminogen activator, urokinase)
- HMGA1 (high mobility group AT-hook 1)
- RPL32 (ribosomal protein L32)
- RBM39 (RNA binding motif protein 39)
- ANXA2 (annexin A2)
- CNOT2 (CCR4-NOT transcription complex subunit 2)
- TMEM123 (transmembrane protein 123)
- RPS24 (ribosomal protein S24)
- KRT7 (keratin 7)
- NUCKS1 (nuclear casein kinase and cyclin dependent kinase substrate 1)
- RPL8 (ribosomal protein L8)
- TMEM263 (transmembrane protein 263)
- QKI (QKI, KH domain containing RNA binding)
- HNRNPH1 (heterogeneous nuclear ribonucleoprotein H1)
- SOX4 (SRY-box transcription factor 4)
- RPLP2 (ribosomal protein lateral stalk subunit P2)
- MBOAT2 (membrane bound glycerophospholipid O-acyltransferase 2)
- RPS19 (ribosomal protein S19)
- RAB1A (RAB1A, member RAS oncogene family)
- DHX15 (DEAH-box helicase 15)
- FAM3C (FAM3 metabolism regulating signaling molecule C)
- LY6E (lymphocyte antigen 6 family member E)
- RPLP0 (ribosomal protein lateral stalk subunit P0)
- FUT8 (fucosyltransferase 8)
- GFPT1 (glutamine--fructose-6-phosphate transaminase 1)
- ARID4B (AT-rich interaction domain 4B)
- ATP1B1 (ATPase Na+/K+ transporting subunit beta 1)
- FAM162A (family with sequence similarity 162 member A)
- PTP4A2 (protein tyrosine phosphatase 4A2)
- ITGB1 (integrin subunit beta 1)
- RPL23 (ribosomal protein L23)
- CDK17 (cyclin dependent kinase 17)
- USP3 (ubiquitin specific peptidase 3)
- CALU (calumenin)
- IFITM1 (interferon induced transmembrane protein 1)
- WSB1 (WD repeat and SOCS box containing 1)
- FXR1 (FMR1 autosomal homolog 1)
- AREG (amphiregulin)
- MAL2 (mal, T cell differentiation protein 2)
- RASA2 (RAS p21 protein activator 2)
- SEC23A (SEC23 homolog A, COPII component)
- ACBD3 (acyl-CoA binding domain containing 3)
- PPP2R2A (protein phosphatase 2 regulatory subunit Balpha)
- RPL12 (ribosomal protein L12)
- SEMA3A (semaphorin 3A)

Gene list: Aliskiren_NCI-H2347
Aliskiren perturbation in NCI-H2347 cell line (Tahoe Therapeutics)
